Compound: lactobionic acid
Species: Homo sapiens
Database: DSigDB
Evidence: expression signature from Connectivity Map microarrays

Down in HL60 cells (2):
- BRIP1 (BRCA1 interacting DNA helicase 1)
- LINC00273 (long independently transcribed non-coding RNA 273)
